CPC006 VCAP 24H-BRD-K89329876-40.0
Homo sapiens, Enrichr library LINCS L1000 Chem Pert

Set type: genes differentially expressed after treatment with a drug or compound
Resource: https://clue.io/

Up-regulated or higher (19):
ACO2 AKT1 ARFRP1 BMP3 BRCA1 CDKN2D CNOT4 DHRS12 DTNA HAVCR1 KAZN PPARG SASH3 SPINK2 WASHC3 ZNF451 ZWILCH ZXDB ZXDC

Down-regulated or lower (39):
ARHGAP19, AKR1C1, LAMC3, ZRSR2, CEP85, ABHD5, ACSBG1, TM4SF1, KDM6A, RRN3, FAM224A, FRZB, GABRQ, MOG, CACNB2, ALG12, ZNF84, PROS1, ZNF862, ZNF93, IL17RC, POLR1HASP, ZP2, DLEC1, ME2,
ZSCAN12, ZNF839, AFF1, HLF, ZNHIT1, ABCC6, ZSCAN16, ZMIZ1, GYS1, PLK1, ZNRF4, BCL6, ARHGAP22, ZPBP
